ABCA2
Homo sapiens, CM4AI KOLF21J CRISPRi Gene Perturbation Atlas, Harmonizome

Up-regulated genes (212):
PYHIN1, KHDC3L, WFDC1, SPINK13, FLACC1, P2RY2, AREG, SERPINB8, HOXA10, GOLGA6B, MOGAT3, CIMAP3, GMFG, DCT, LPO, PCDHA2, LRRTM2, OR51M1, ACTA1, CRYAA, OC90, CALHM1, NOTCH2NLR, YDJC, ACVR2A,
PLEKHG7, SLCO1C1, PNMA6F, EBLN1, GPR84, CHI3L2, LDHAL6A, CHAD, OR13G1, LIX1, CHRNA6, VN1R1, ARL5C, CYP27C1, ENTPD8, CR1L, BMP5, BPIFB1, SERTM1, ABCA4, TEKT2, ATF5, CLIC2, FXYD2, RRAD,
DQX1, TREML1, CXorf58, NLRP1, TBX3, CYP2D6, CACNG3, C11orf97, ITGA10, TFEC, CRYGB, FYRD1, ZAP70, PROX2, ZNF726, OPRL1, FHAD1, PTK6, CACNG1, C19orf67, NDUFAF8, SLC6A3, GLRA3, ALOX12B, PARP3,
ATOH1, KBTBD13, HMGCS2, SLC10A6, PPP1R14C, ASMT, GART, CHRM4, PADI4, SLC45A2, GABRD, LGSN, TMEM184A, GPRC5A, RBM18, MAB21L2, UTS2R, ARR3, BNC1, IL18R1, CRB1, NUP62CL, NAV3, ITGB3, TTC29,
AGAP4, S100P, SETSIP, OR2AT4, SPOCK2, ARMCX6, ENO1, TRHR, RNF17, NHERF2, CAMK2A, PRG2, HAPLN2, REP15, CYP27B1, TGM6, APOC2, CHRNA4, TRPM2, NCKAP5L, CDK2AP2, ASB15, SDSL, GALR3, GRM2,
PGC, CTAGE9, TRIM29, SLC41A1, TMPRSS13, CHAC2, PSKH2, GSTA1, GPX1, VWA7, JMJD6, NNMT, CAMK2B, SLIT3, BPIFB4, VOPP1, TRAPPC12, DNAAF9, DUSP29, CARNS1, MTMR4, MT1A, PHOSPHO1, ANXA13, HHIPL2,
LRRC46, ZNF208, B3GNT8, KCNS1, ARL14EPL, LRRC61, AOC1, SLC51B, DTNB, KMT2C, ZAN, ZNF596, CFAP65, TNFRSF6B, ANKRD10, ADRB1, PTCRA, RASL11A, HAVCR1, CPLX2, LOC124905976, C9orf57, SQOR, IYD, MEP1A,
GCM1, SMIM22, CAPRIN1, AXDND1, H3-7, UBE2C, FGF23, AGR2, NSA2, CXorf65, MYOM2, MAN1C1, TM4SF19, AMPD1, ARID1B, SPNS3, GJC1, HRCT1, CCDC185, ZNF862, SCUBE2, ADCY5, CHIA, OR11A1, RPN2,
PRSS2, ALAS2, HMX1, FCGR3B, CD5, NOS2, NFYC, DPCD, MMP12, PPBP, PITX3, ATP10B
